Set: Phenytoin-572 mg/kg in Water-Rat-Heart-3d
Species: Rattus norvegicus
Database: Enrichr library DrugMatrix
Set type: genes differentially expressed in rat or human cells and tissues after a compound
Resource: https://ntp.niehs.nih.gov/drugmatrix/

Up-regulated or higher (272):
Abhd8, Abi1, Abra, Acacb, Acadl, Acat1, Acyp1, Adamts1, Adprhl1, Afg3l2, Auh, Ak3, Akt1, Akt2, Alas1, Aldh6a1, Amfr, Ankrd10, Ankrd13c, Anp32e, Anxa5, Arl6, Arl8b, Asic3, Atp5f1c,
Atp5mf, Atp6v0b, Baat, Bag3, Bag6, Bola1, Brd7, Btbd1, Btg2, Bzw2, Camk2n1, Ccl5, Ccn2, Cd36, Cd63, Cdv3l1, Ceacam9, Chchd3, Churc1, Cidea, Ckm, Clic2, Clic5, Clu, Cops4,
Cox8b, Cpt1b, Cpt2, Cryab, Cs, Csrp3, Ctla2a, Ctsd, Ctsf, Cul3, Cyp2e1, Cyp4b1, Cyyr1, Dcxr, Ddc, Decr1, Dennd5a, Depp1, Dhdds, Dhrs7c, Dlat, Dnaja2, Dnpep, Eif3h, Eif5b-ps1,
Enc1, Exosc5, Ezh1, Fabp1, Fabp4, Fam111a, Fam162a, Fgf9, Fmc1, Fth1, Furin, Fxr2, Fyco1, Fyttd1, Gabarap, Gclm, Gdi2, Ghdc, Glod5, Glul, Golga4, Golga7, Golm1, Got2, Gpcpd1,
Gpihbp1, Gripap1, Grpel1, Gsta2, Hadh, Hcfc1r1, Hectd1, Hipk1, Hnrnpf, Hprt1, Hspa8, Hspb7, Hspb8, Htra3, Ifrd1, Igfbp3, Ivns1abp, Kank1, Kars1, Katnbl1, Kcna2, Kcnk3, Kdelr1, Klf4, Klf9,
Lamb2, Lamp1, Lamp2, Ldaf1, Ldhb, Lgals3, Lmcd1, LOC100910973, LOC120101643, Lrg1, Luc7l2, Lyz2, Maf1, Marchf6, Mavs, Mccc1, Me3, Mgll, Mgp, Mmrn2, Mrps5, Mtus1, Mxd4, Mybpc3, Myh9,
Nap1l1, Ndufa5, Ndufb5, Ndufs6, Ndufv2, Nexn, Nfib, Nit2, Nnt, Nol3, Nop53, Npm1, Optn, Pabir1, Pbld1, Pccb, Pde4dip, Pdk1, Pdk4, Pdlim3, Penk, Per1, Pfdn2, Pfdn5, Pgap6,
Phlda1, Pitrm1, Plaat3, Plat, Plbd2, Plcg1, Plin3, Plxnb1, Pnpla2, Pnrc1, Ppfibp1, Ppp1cb, Ppp2ca, Prap1, Prodh1, Psma4, Psmb4, Psmb7, Psmc2, Psmd12, Psmd2, Ptp4a3, Rbis, Rbm39, Rd3l,
Resf1, Retreg1, Retsat, Rita1, Rnase4, Rnasek, Rnaset2, Rnf7, Rpl12, Rpl23, Rpl6, Rps19, Rps6, Rras2, Rreb1, Rrp7a, S100g, Scn7a, Sdf4, Selenop, Serpini2, Sesn1, Shmt2, Sik1, Sirt5,
Slain2, Slc12a7, Slc4a1ap, Slc6a8, Smarcc1, Snx2, Sod2, Sorbs1, Spag9, Sparcl1, Srsf11, Srsf5, Sult1a1, Tagln2, Tbc1d9b, Tbca, Tceal9, Tcp11l2, Tfam, Tgoln2, Timp4, Tln2, Tmed2, Tmod1, Tns1,
Trappc13, Trim63, Trnt1, Trpm7, Tsc22d3, Ttc7b, Txlnb, Txnip, Tyrobp, Ube2b, Ubr5, Ugp2, Vamp4, Vdac2, Vegfa, Vps51, Wbp2, Ybx1, Ypel3, Zc3h15-ps3, Zfp36l2, Zfp638

Down-regulated or lower (328):
Hmga2 Mgat3 Col5a1 Cops9 Efr3a Cox7b Myadm Ankrd9 Coa5 Ahdc1 Apoo Prdx2 Gatad1 Unc119 Mrpl41 Rere Pla2g5 Atp5f1a Serf2 Smad5 Atp5f1d Cox14 Kgd4 Rpl10 Kmt2b
Odc1 Dmac1 Babam2 Ndufaf8 Rrad Abtb2 Inhbe Psma6 Sdhb Rbpms2 Dst Pfdn1 Nrep Pklr Actn2 C1qbp Psma2 Fcf1 Egln3 Sln Fh Ndufs7 Macrod1 Phldb1 Dusp2
Mrfap1 Tmem147 Pts Pkig Mrpl45 Ndufb8 Gfm1 Tcea3 Micos10 Suclg1 Apln Ldha Sgcb Dlc1 Cep19 Cavin1 Lamtor1 Cd74 Rps3a Arid2 Sike1 Cfl1 Mdh1 Kmt5c Kansl2
Pecr Swi5 Rpl39 Sh3bgr S100a16 Timm21 Bola3 Mrps24 Ngdn Immt RGD1561181 Dusp7 Arl1 Dsp Lynx1 Jup Septin2 Gja1 Psmb3 Ppp1r14c Dync1li2 Smim7 Mmp14 Tmem38a Tpt1
Vim Cisd1 Rbpms Doc2g Lgals1 Rack1 Casq1 Calm3 Tpm2 Usp14 Igfbp5 Taldo1 Pole4 Acta2 Casq2 Atp5po Mlip Pitpnb Tmem50a Pgam1 Thada Bri3 Alas2 Sparc Bsg
Mrpl42 Lman1 Gadd45a Baiap2 Bgn Cavin3 Akr1b1 Tmem80 Mrps7 Nipsnap1 Ltbp4 Rpsa Lage3 Ldhal1 Pmm2 Stmn1 Plpp7 Timm23 Mrps12 Cox19 Tgm2 Hk1 Rps20 Clns1a Tmem14c
Ndufa3 Cuta Nedd4 Bckdk Usp28 Tfrc Timm17a Vegfb Ccng1 Trak1 Hspb6 Acadm Mbd3 Pgk1 Hrc Spink8 Hacd1 Ucp2 Prph Cisd3 Tle5 Hspa5 Ppp1r18 Htra1 Fhl2
Atp1b1 Uso1 Ndufa10l1 Bles03 Zeb1 Cycs Smyd2 Pttg1ip Gpc1 Alad Lrpprc Ndufb10 Hadhb Sec11a Ramp2 Slc16a1 Ndufb7 Ehd4 Atp5mc2 Inha Xirp1 Adora3 Itpa Plpp3 Itgb1bp2
Slc25a3 Ppa1 Dhrs11 Uqcrc2 Cdc42 Lypla2 Iqsec2 Cox6a2 Hspb3 Banf1 Guk1 Col6a1 Idh3g Tuba1b Ndufb11 Miga2 Wdr83os Akap4 Sar1b LOC690109 Dnajc15 Ca14 Mims1 Ppp2r1b Hnrnph3
Mef2a Ciapin1 Tubb5 Sdhd Hikeshi Itga7 Fbxw5 Lamtor2 Mrps30 Clpx Mrpl17 Mrpl15 Atp5mc1 Slc25a4 Col4a1 Shb Ntmt1 Rgs5 Adamtsl4 Psme1 Ibsp Snrnp27 Uqcc2 Ephx2 Dynll1
Dcn Tsc22d4 Ywhag Rps11 Herpud1 Fech Pnp Eln Sumo3 Ddx6 Snw1 Mdh2 Ap2m1 Ola1 Sptbn1 Laptm4b Tacr1 Rtl8a Vdac3 Phpt1 Atp5pb Pacsin2 Zfp36l1 Psmg1 Mcrip2
Trim72 Coq7 Tmem50b Tnfsf12 G0s2 Csde1 Pcsk6 Hopx Sub1 Agl Acta1 Mrpl28 Rheb Eef1b2 Id3 Rps8 Eef1g Ndufs2 C18h18orf32 Rps10 Abcf1 Tmcc2 Copz1 Nid2 Pgm5
Itm2c Uqcc1 Puf60 Nit1 Cox10 Plekhf1 Psmd11 Man2c1 Rraga Tpm4 Rps17 Mrps16 Tubb4b Rarres2 Hsbp1 Prc1 Pcolce Vps29 Col6a3 Isg20l1 Acaa2 Trak2 Eci3 Fhl1 Mtch2
Calm2 Ppif Fads3
